Organism: Homo sapiens
Source: Harmonizome dataset NIBR DRUG-seq U2OS MoA Box Gene Expression Profiles
Set type: drug perturbation
Association: gene-drug perturbation associations by differential expression of gene following drug perturbation
Measurement: gene expression by RNA-seq

Decreased expression (1):
ZMPSTE24

Gene list: AB-05-JR93_1uM
Dose=1uM, Ketoprofen, Non-Steroidal Antiinflammatory Drugs targeting PTGS2 (Novartis, 3825)
Link: https://pubchem.ncbi.nlm.nih.gov/compound/3825
